Gene list: AC-54-FR31_0.1uM
Species: Homo sapiens
Database: Harmonizome dataset NIBR DRUG-seq U2OS MoA Box Gene Expression Profiles
Description: Dose=0.1uM, Miglustat, Ceramide Glucosyltransferase Inhibitors;SGLT-3 Activators;alpha-Glucosidase Inhibitors;Pharmacological Chaperones targeting GAA, SLC5A4, UGCG (Novartis, 51634)
Link: https://pubchem.ncbi.nlm.nih.gov/compound/51634
Set type: drug perturbation
Association: gene-drug perturbation associations by differential expression of gene following drug perturbation
Measurement: gene expression by RNA-seq

Increased expression (30):
SNU13 RHOG KRT18 HSPB1 MYL2 GAPDH TAGLN JUND DDTL GNG5 NDUFA11 MRPS21 RPS15 TNNT1 MAPKAPK2 RPP21 ATOX1 RPL18A THOC6 GSTP1 RPS27 PTGES2 TMEM109 ZNF740 IMPDH2
SUGP1 PSMB3 MICALL2 CDC20 RPS5

Decreased expression (59):
- DHRS2 (dehydrogenase/reductase 2)
- PIGH (phosphatidylinositol glycan anchor biosynthesis class H)
- ID1 (inhibitor of DNA binding 1)
- HNRNPA2B1 (heterogeneous nuclear ribonucleoprotein A2/B1)
- ZNF32 (zinc finger protein 32)
- ADH5 (alcohol dehydrogenase 5 (class III), chi polypeptide)
- GMPPA (GDP-mannose pyrophosphorylase A)
- BFAR (bifunctional apoptosis regulator)
- RAB27A (RAB27A, member RAS oncogene family)
- RBM3 (RNA binding motif protein 3)
- NFKBIA (NFKB inhibitor alpha)
- HNRNPA3 (heterogeneous nuclear ribonucleoprotein A3)
- ZNF71 (zinc finger protein 71)
- IVD (isovaleryl-CoA dehydrogenase)
- FAM120B (family with sequence similarity 120 member B)
- KRTAP2-3 (keratin associated protein 2-3)
- DPH3 (diphthamide biosynthesis 3)
- ERBIN (erbb2 interacting protein)
- TRA2B (transformer 2 beta homolog)
- TMEM177 (transmembrane protein 177)
- DXO (decapping exoribonuclease)
- FAM3A (FAM3 metabolism regulating signaling molecule A)
- KLF6 (KLF transcription factor 6)
- HNRNPD (heterogeneous nuclear ribonucleoprotein D)
- MAGEA3 (MAGE family member A3)
- LDLR (low density lipoprotein receptor)
- CCDC167 (coiled-coil domain containing 167)
- LPGAT1 (lysophosphatidylglycerol acyltransferase 1)
- SFXN1 (sideroflexin 1)
- GNAS (GNAS complex locus)
- CYB5A (cytochrome b5 type A)
- CASP3 (caspase 3)
- ELAVL1 (ELAV like RNA binding protein 1)
- PCF11 (PCF11 cleavage and polyadenylation factor subunit)
- HNRNPAB (heterogeneous nuclear ribonucleoprotein A/B)
- ISCA1 (iron-sulfur cluster assembly 1)
- SS18L2 (SS18 like 2)
- SRSF9 (serine and arginine rich splicing factor 9)
- CD99 (CD99 molecule (Xg blood group))
- TPT1 (tumor protein, translationally-controlled 1)
- RPS4X (ribosomal protein S4 X-linked)
- SNRPA1 (small nuclear ribonucleoprotein polypeptide A')
- MYO19 (myosin XIX)
- CEBPB (CCAAT enhancer binding protein beta)
- ORMDL3 (ORMDL sphingolipid biosynthesis regulator 3)
- DDX56 (DEAD-box helicase 56)
- ASTN2 (astrotactin 2)
- MATR3 (matrin 3)
- KANK1 (KN motif and ankyrin repeat domains 1)
- DELE1 (DAP3 binding cell death enhancer 1)
- ARPC1A (actin related protein 2/3 complex subunit 1A)
- TWSG1 (twisted gastrulation BMP signaling modulator 1)
- SYF2 (SYF2 pre-mRNA splicing factor)
- TYRO3 (TYRO3 protein tyrosine kinase)
- ADO (2-aminoethanethiol dioxygenase)
- CDC25C (cell division cycle 25C)
- ESYT2 (extended synaptotagmin 2)
- EIF2AK2 (eukaryotic translation initiation factor 2 alpha kinase 2)
- HNRNPR (heterogeneous nuclear ribonucleoprotein R)
